Kidneys Muc1 Kidney Treatment GSE129941 1
Mus musculus, Enrichr library RNAseq Automatic GEO Signatures Mouse

Study: GSE129941
Set type: genes differentially expressed between conditions of a GEO RNA-seq study

Up-regulated or higher (250):
1700001J03Rik, 2410002F23Rik, 6430548M08Rik, Abca8a, Acvrl1, Adarb1, Adm2, Aldh18a1, Aldh1l2, Alkbh1, Amigo3, Angptl4, Ankrd12, Aplp1, Arap3, Arfgap1, Arhgef1, Armc12, Armcx5, Asns, Atf4, Atf5, B3gnt9, BC017158, BC089597,
Bet1l, Calu, Catspere2, Ccdc59, Ccl28, Ccm2l, Ccn2, Cd300lg, Cd38, Cdc16, Cdc25a, Cdkn1c, Cebpd, Cfap43, Chac1, Chd5, Chpf, Chpf2, Ckap4, Clca3a1, Col13a1, Col20a1, Colgalt1, Cope, Copg1,
Copz2, Cox6a2, Cpeb1, Cry1, Ctla2a, Cyp27a1, Cyp2d22, Cyp2d37-ps, Ddn, Ddx50, Dgkb, Dzip1, Ece2, Egfl7, Eif1ad3, Eif1ad7, Eif4ebp3, Endou, Eng, Entpd1, Ephb1, Epop, Ercc2, Eri3, Errfi1,
Exoc3l2, Fam114a1, Fam117b, Fas, Fga, Fgf21, Fkbp5, Fkbp7, Flt1, Flt4, Fnip1, Foxo1, Fut1, Gale, Galnt15, Gc, Gcfc2, Gdf15, Ggcx, Gimap6, Gimap8, Gldc, Glt1d1, Gm14443, Gm20257,
Gm5717, Gm904, Gmppa, Gnl3, Golga3, Golga5, Gpihbp1, Gsdmd, Gtpbp2, Gucy1a1, H2-Q4, H2-Q6, H2-Q7, H2-T13, Helz2, Hmox1, Hnrnpdl, Igfbp3, Igfn1, Il33, Impact, Inpp5d, Insig1, Kank3, Kcnc3,
Kcnt1, Kdelr3, Klhl6, Lmx1b, Lrp3, Luzp2, Ly6c1, Ly6c2, Maged1, Mast3, Mertk, Mettl1, Mmp23, Mthfd1l, Mthfd2, Myom2, Myrip, Ndor1, Nebl, Nell2, Nfkbia, Notch4, Nphs1, Orc6, Ostn,
Pck1, Pck2, Pde2a, Peg3, Per1, Pgghg, Phyhd1, Pi4k2b, Pigz, Plcg1, Plekhm2, Plk3, Plpp5, Podxl, Polr3d, Prdm5, Prkag3, Prodh, Prrc1, Ptprd, Ptpro, Pycr1, Rab3gap2, Rab9b, Rasip1,
Rbpj, Rcn3, Rcsd1, Rgcc, Robo2, Robo4, Rrbp1, Rsrp1, Rusc1, Sec16b, Sec23a, Sec24a, Sema3e, Sema6b, Sema7a, Shank3, Shfl, Shisa3, Slc10a6, Slc17a9, Slc1a5, Slc25a22, Slc25a25, Slc39a7, Slc3a2,
Slc43a3, Slc7a11, Slco1a8, Smim1, Smyd5, Sparc, Spx, Sra1, Srgn, Srms, Srrm4, Srsf6, St6galnac6, Stab1, Stk32c, Stx5a, Sulf1, Sult1a1, Tbce, Tbl2, Tbrg1, Tcim, Tmed3, Tmem125, Tmem167,
Tmem198, Tmem252, Tmem263, Tmem37, Tmem39a, Tmem82, Tnxb, Trafd1, Trib3, Trip11, Trp53i13, Tsc22d3, Tspan2, Tsr1, Ttpa, Uba5, Ufl1, Ugt2b5, Upp2, Usp2, Usp36, Vamp2, Zfp185, Zfp9, Zfp940

Down-regulated or lower (250):
Plau, Satb2, Dnaja1, Sema5a, Misp, Zfp503, Atp8b4, Zfp655, Gcnt1, Spdl1, Tfap2b, Tbc1d7, Arrb1, Stip1, Abcb10, Tspan14, Rhov, Pdp2, Fat1, Arhgef10l, Tmigd1, Irx1, Mrpl42, Ndufb8, Tyw3,
Prpsap2, Fgf11, Pdia4, B4galt5, Col15a1, Cldn16, Lypla1, Apol7e, Sufu, Hsd17b2, Ppat, Fancd2os, Impa2, Septin4, Ak1, H3c14, Vgll4, Cdh11, P3h2, Fkbp4, Idh3a, Dnajb1, Bpgm, Scrg1, Slc10a2,
H2bc6, Akr1c21, Myom3, Cdkn2c, Mrpl16, Defb29, Ajuba, Myo5a, Rtn4rl1, Adap1, Plaat3, Dcdc2a, C1galt1, Ksr2, H2ac25, Kif20b, Sult1c2, Trim8, Iah1, Tcaim, Lamb1, Dio1, Gpd2, Dbn1, Slc4a1,
Prox1, Tmtc4, Ckb, Trim32, Ssx2ip, Gss, Rpa1, Trac, Mccc2, Bsnd, Frzb, Tafa2, Ndufaf7, Hs6st2, Gatad1, Fzd1, Ppargc1b, Met, Thra, Lipo3, Cish, Pter, C9, Rbbp4, Lgals1,
Snrpd3, Fzd7, Ctdspl, Slc35a1, Src, Spata13, Irs2, Pou3f3, Glo1-ps, D630003M21Rik, Gm17070, Wasf3, Tmt1a2, Osgin1, Zbtb9, Serpinh1, Prom2, Wwc2, Zbtb12, Dusp14, Arhgap24, Bbln, Kifc3, Gstt1, C1qtnf3,
Snapc2, Bace1, Ccdc117, Nqo2, B3gat2, Creb3l2, Slc9a8, Tmc4, Fam149a, Slc17a4, Bnip3l, Lmo2, Calr, Lyrm4, Ppp1r1b, Ppm1h, Ccdc150, Agt, Mindy2, Prkaca, Sdc4, Rap1a, Timd2, Mfap3l, Kcng1,
Mrpl49, Ninl, Ppp1r9b, Smlr1, Notch2, Hyou1, Eddm3b, Rhox6, Ormdl2, Olfml2b, Erbb2, Pllp, Slc22a13, Defb42, Rpe, Fzd8, Ntn1, Clmp, 1700123O20Rik, Slc34a2, Kcnj1, Dhdh, Nr1d1, Nudt1, Palld,
Npm3, Pard6b, Fndc9, Pde6d, Hrg, Pdia6, Itih2, Casp6, Gm15459, Matn2, 1110032F04Rik, Sowaha, Ddi2, Cacybp, Ca9, Ppt2, Arhgap22, Slc25a19, C1ql4, Degs2, Bnc2, Bcat1, Slitrk6, Rreb1, Usp46,
Mrps11, Eef1akmt1, Nr2e3, Cldn19, Ifit3b, Pigk, Gpm6a, Chrdl1, Uqcc6, Tagap1, Cks2, Uroc1, Adgra3, Il5ra, CH25-588N10.2, Znrf2, Rad51d, BC022687, Bdh1, Cyp4a12a, Cox7a1, Hspa8, Cbr2, Adamts4, Itgb6,
Kdm1b, Ubtf, Rdh10, Prps2, Xbp1, Wfdc16, Pdia3, Iglc2, Fbln1, Emx2, Lasp1, Mta3, Mep1b, Tlr12, Tmem229a, Mrps14, Hsd11b1, Gmcl1, Vwa2, Rgs3, Trib2, Psmg2, Cox8b, Cpb2, Spsb4
